GSE214931_2_v_5_temozolomide_human
Homo sapiens, Harmonizome dataset RummaGEO Drug Perturbation Signatures

ln229 blm ko cell line untreated rep brain knock sample type transfection crispr/cas9 vs ln18 blm ko cell line treated rep brain knock sample type transfection crispr/cas9 temozolomide olaparib (RummaGEO, )

Study: GSE214931
Link: https://rummageo.com/term-search?q=GSE214931
Set type: drug perturbation
Association: gene-drug perturbation associations by differential expression of gene following drug perturbation
Measurement: gene expression by RNA-seq

Increased expression (565):
ALDH1A2, GRK3, QNG1, CTAGE8, IHH, S100A2, CLDN4, AASS, CDK15, PNMA2, YARS1, PDE5A, C1orf174, VAMP8, CYP4F11, PCDH17, FNDC3A, PNLIP, CNTN5, GRAMD1B, SULF2, MTHFD2, ZNF780A, PDZD4, PRKCQ,
LHX8, SLC14A1, HPS1, BLTP3A, RAB37, NEURL1, RGS9BP, SIAH1, UTP4, PDF, NEU4, JUP, ATP6V0A2, CCDC172, UCHL1, STAT6, ZCCHC4, NAP1L1, ISL1, ALDH2, TTC28, VCX, COL6A3, C6orf136, DNAJA2,
PSAT1, TMEM25, ARHGEF19, CFAP144, ATAD3B, EIF2S2, KCNK13, RPS12, MLKL, SPCS3, SPAG4, CYP1B1, FBXL13, MERTK, ALX4, LIPC, PPCDC, CIAO2B, TINCR, PUSL1, SACK1G, FMNL1, NALF1, ACAA2, SCUBE1,
SDHB, CTC1, BANK1, PCSK9, RHOBTB3, SMAD9, CRISPLD1, HERC3, GABRG1, RBL2, PTS, ANKRD30A, CASP4, TOX4, SOCS2, KCNK6, PDPR, MAN1A1, TNFRSF10D, SLX4IP, FRY, ATM, FEV, DRD2, RBM20,
OCLN, CHSY3, SEH1L, NCKAP5, TSR1, ZNF771, LYN, FBLN1, ZC3H12C, RAB12, BIRC2, UNC13D, CR1L, VCY1B, VWA5A, AKTIP, CLCNKA, PLAU, EIF4E3, PLA2R1, FAF1, VPS13D, MCTP2, FDX1, KRT80,
PRXL2A, BRINP3, RIOX1, ERAP2, KCNC2, HOMER1, DNAJC15, PDLIM3, MAP9, CELF2, INHBB, NXPH2, SHISA8, HSBP1L1, SPARCL1, POU4F1, XBP1, PTPRN2, ALG9, SLC39A13-AS1, TMEM135, INTS11, CRADD, RAB39A, MRPL23,
RAMAC, CFAP45, GMFG, ASL, ADAP1, NRN1, SH3PXD2A, ADRA2C, TSPY10, FAM50B, RORA, ARHGEF5, MAP1LC3B, IGFBP2, UTY, LIMCH1, FANCE, ZNF274, STK33, MPG, ZIC5, CELSR3, CLEC9A, PNMA8A, NHLRC2,
RGCC, CAMK2D, XRCC3, NXF2, NR4A3, PIWIL4, TMEM106A, LAMP5, CACNB4, CT45A10, MPZ, SLC1A4, ZFY, TLCD4, KYNU, EYA2, EIF5, KLC3, USP9Y, DNAJC16, GDI1, SLC12A7, NBPF3, OSR1, LY75-CD302,
IFRD1, ZNF239, BLTP1, APBA2, GNGT1, PIEZO2, SERPINB1, VLDLR, NT5C3B, IL6ST, SOBP, RDH10, MEF2C, NEO1, RNF217, SNCAIP, PITPNM3, BEND7, PLEKHG2, TAF12, ZNF711, MMACHC, FAM43A, SLC22A15, ODAD2,
SOX11, PAX1, CPXCR1, JPH1, NKAPD1, RYR2, SH2D4A, TTC17, OTUD3, FREM1, PMM2, EPB41L4A, CCNA1, CADM1, TMSB4Y, DPY19L3, NETO1, PLCB1, SDHD, ABCB4, ERAP1, ANKRD50, HMX2, USP46, STX3,
MMP12, TMEM170A, ITGB4, GTSF1, DDX10, ERRFI1, PODXL, BUD23, CLCA1, CARS1, DCUN1D5, TMEM132D, KBTBD11, ADGRE1, SEC16B, BNC1, NADK, IFNGR1, ZPR1, SFRP2, VASN, PAGE2, DLAT, GUSB, TCIRG1,
BEND4, RIOK3, PI15, PASD1, HTRA3, NTRK3, SLC25A33, GRPEL2, MICA, AGXT, NR2E1, SLC38A1, ATF3, TMEM178B, NIP7, GFI1, AKR1C2, PIGA, TARS1, EPSTI1, RBPJ, NLRP4, CPAP, EYA4, ZSCAN1,
USO1, AFDN, GRIK4, ACVRL1, AGMO, BMP7, RERG, TNFRSF10A, PPCS, PDGFRL, SIGLEC15, COQ6, TMEM128, EXOSC10, NPC1, SCN9A, GPT2, CENPV, SQOR, ATRNL1, PDCD2L, MRPL20, TRIM7, BDH1, TIMM8B,
TLCD1, SOAT1, DAZ4, MYO19, HTR1D, DRD1, HES7, ANKK1, SLC18B1, XKRX, ZC3HAV1L, LSR, HOXA4, CHRM3, ZNF727, SYNGAP1, GPS2, KRT85, SLC47A1, SLC1A7, CT83, MICU3, TMEM52B, C4BPB, SLC1A3,
ASAP3, ZNF793, UBE2J2, SORL1, ALKBH8, SLC12A8, HS6ST3, LLGL2, SDR42E1, ZNF595, DLK2, CBR1, PPY, C11orf98, RPRML, GGT5, RER1, ARG2, CUL5, CHTF18, FBXO27, HAUS5, LAMA2, PDGFB, MSANTD4,
ABCC2, ZDHHC2, PLEKHA8, CARD16, ULBP1, RIPOR3, C8orf48, DYNC2H1, TRIP4, ACSS3, FOXL1, ZCCHC9, KLF15, FLII, PDE4B, USP44, CRACR2A, NSMCE1, KCNH7, ARHGAP45, RASL11B, THAP3, BATF3, GTF2IRD1, SEMA6D,
LGALSL, ITGA2, MGA, VSIG2, CNDP1, ARHGAP33, GAB3, AREG, RPF2, EEF1A2, HLA-B, IGFBP3, PCDHA4, CAMK1D, WWOX, SLC26A7, GYG2, ZNF587B, COL5A2, NGF, SETD9, VAT1L, DAAM2, SERPINB4, ANGEL2,
NQO2, FOXF1, NF1, WASF3, PSPH, GABARAPL1, CDHR1, B3GNT9, BCL7A, EIF4G3, GUCY1A1, SPIRE1, NR3C2, HSD11B1, CTTNBP2, MARK1, MAP10, MID2, EPS8L2, PHKB, YBX2, WRAP73, TMEM26, S100A3, UCN2,
CSGALNACT2, SEMA3E, XAGE1A, IER3, TBC1D8, CFAP97, NLRP5, TBC1D7, MTX3, NDEL1, SPRY1, MLXIPL, TERF2, LAMA1, SAMD12, NSUN5, ALDH3A1, CASP1, OR1L8, FEZF1, CSF2RA, CYGB, ZNF454, CATSPER1, MGST2,
ZNF518B, LMO4, GPR158, PPARGC1A, MEOX2, CPE, TYW1B, SH3GL2, TRNAU1AP, CD69, LTBP1, MTUS1, ZNF146, TXLNB, LOX, FOXR2, CDCP1, PDE9A, FOXA2, ELAPOR2, RAB34, FGF20, BNIP3, APOBEC3D, ZNF620,
PTPRM, STK26, USP28, JDP2, RPS23, NEB, CASP12, RAPGEF2, KCNJ12, PATE3, F11R, FDXACB1, IL18, FAM131A, E2F7, CEBPG, MUSK, GABRA2, KCTD20, AIG1, GSC, SEC24D, TMEM126A, RPL4, ZSWIM5,
ADAM22, TNFRSF11B, NCAM1, TSLP, MED17, WDR11, HLA-C, NXF2B, TBXAS1, JAG1, DYNC1LI2, DDX19A, ADAMTSL1, AXIN1, ZNF732, IGSF10, RASGRF1, ALDOC, LNX1, CPLANE1, N4BP2, CDH10, PROSER3, ST8SIA2, CKMT1B,
RPS4Y1, PLA2G4C, IPO7, GPATCH2L, CHMP1B, ADGRB3, CACNA2D1, FOXP1, SLC8A3, SLC7A11, LIN28B, CPVL, SLC38A9, FGF14, SEPTIN3

Decreased expression (623):
AAMDC, ABCA1, ABCA2, ABI2, ABI3BP, ACKR1, ACP5, ACSF2, ACSM5, ACTA2, ACTR1B, ACTRT3, ADAM12, ADAMTS2, ADORA1, AJM1, AKR1C1, AKR1C3, AKT3, ALDH1A3, ALS2, ANGPTL2, ANKH, ANKRD44, ANKRD6,
AP3B2, APCDD1L, APLP1, APOBEC3G, APOE, APOL2, APP, APTX, AQP11, AQP9, ARHGAP21, ARHGAP22, ARHGAP36, ARHGAP9, ARHGEF25, ARHGEF37, ARHGEF4, ARHGEF40, ARHGEF6, ARID3A, ARL10, ARL17B, ARL4C, ARMC9, ARMCX1,
ARMCX4, ARPIN-AP3S2, ARSL, ASIC2, ASPHD1, ATP5PF, ATP6V1E1, ATP6V1G2, ATRAID, B3GALT1, B3GNT5, B4GALNT3, B4GALNT4, BACE2, BAHCC1, BAIAP2L1, BBS5, BBX, BEAN1, BHLHE41, BLACAT1, BMERB1, BORCS5, BRD10, BRD3OS,
BRSK1, BST2, BTG2, C1D, C1orf226, C1orf54, C1QTNF1, C1RL, C21orf91, C6orf141, C8orf74, CACNB3, CADM3, CARD19, CARMIL1, CASP6, CAVIN3, CBLN3, CCBE1, CCDC71L, CCDC85A, CCDC92, CCNG2, CCNY, CD109,
CD33, CD52, CD63, CD74, CDH11, CDH12, CDH13, CEP15, CERCAM, CETN2, CFI, CGGBP1, CH25H, CHMP2B, CIART, CLCF1, CLDN11, CLSTN3, CMBL, CNPY2, CNTNAP3, COG7, COL16A1, COL1A1, COL22A1,
COL4A1, COL4A2, COL5A3, COL8A1, COL9A3, COMMD7, COPS9, CPNE8, CPQ, CPZ, CRH, CRIP2, CRYAB, CSAG3, CSMD2, CTHRC1, CTSF, CTSK, CXCL1, CXXC1, CXXC5, CYP7B1, CYS1, CYTH1, CYTH4,
CYTIP, DAZAP2, DCAF5, DDB2, DEMA1, DENND2B, DEPTOR, DHFR2, DHRS1, DHRS3, DIP2C, DKK3, DLX1, DLX2, DMAC1, DMRT2, DMRTA1, DNAAF9, DNASE2, DNER, DOCK5, DOK1, DOP1A, DPEP1, DPYD,
DSTN, DTD1, DYNLT3, EBF4, ECM1, EDA2R, EDEM2, EFEMP1, EFEMP2, EHHADH, EIF5A2, ELAVL2, EML1, EN1, EN2, ENPP2, EPB41L1, EPM2AIP1, ERBB3, ERP44, ETFB, ETV1, EVA1C, EXO5, F2RL2,
FAHD2B, FAIM, FAM133A, FAM161B, FAM167A, FAR2, FBN1, FBXO22, FBXO32, FBXO44, FCHSD2, FDPS, FGFBP2, FIBCD1, FMNL3, FN1, FOCAD, FOXA1, FOXC2, FOXJ1, FUT4, FZD8, GAGE12E, GAGE12F, GAGE12H,
GAGE2A, GALNT18, GASK1B, GBE1, GFPT2, GKN1, GLI1, GLIS1, GLMN, GLYAT, GNG2, GPLD1, GPR162, GPX7, GRIN2A, GSN, H1-0, H2AC19, H2AJ, H2BC21, H3-3B, HCFC1R1, HECW2, HEXA, HLA-DMA,
HLA-DPA1, HLA-DQB2, HLA-DRA, HLA-DRB1, HLA-DRB3, HMCN1, HMG20B, HMGA2, HOMER2, HOXB7, HOXC6, HOXD4, HOXD8, HRNR, HSD17B10, HSD3B7, HTRA1, ID4, IER5L, IFFO1, IFI16, IFNA1, IFNE, IFT22, IFT57,
IGDCC4, IGFBP6, IGSF9B, IL6ST-DT, INSYN2B, IRX1, IRX2, ISLR, ISYNA1, ITGA4, ITGB8, ITIH5, ITPKB, JAKMIP2, JCHAIN, KCNC4, KCNG3, KDM4C, KIAA1143, KIAA1217, KIAA1614, KIAA1671, KIAA1755, KIF16B, KLF11,
KLHL24, KLHL4, KLHL9, KMT2E, L3MBTL3, LACC1, LAMA4, LARGE1, LCA5, LFNG, LLGL1, LMO1, LONRF2, LOXL3, LPCAT2, LRIF1, LRP1B, LTBP3, LYST, LZTS1, M1AP, MACROH2A1, MAGEA2, MAGEA2B, MAGED4,
MAP3K13, MAP3K4-AS1, MAPK11, MAPRE3, MAPT, MCC, MDK, MDM2, MEIS1, MELTF, METAP1, METAP2, MGST3, MIMS2, MLLT3, MMAB, MMP16, MMP2, MRAS, MSX2, MT1E, MTAP, MYEOV, MYO1B, NAPEPLD,
NAT14, NBPF26, NCAPG, NCBP2, NCOA2, NDRG4, NEGR1, NEK11, NES, NFASC, NFATC4, NGEF, NID2, NINL, NOL4L, NOS1AP, NPIPA2, NPTX2, NQO1, NREP, NRP1, NRROS, NSFL1C, NTAN1, NTN1,
NTN4, NTNG2, NTPCR, NUDT5, NXF3, OAS1, OBSL1, OLFML2B, ONECUT2, OPTN, OR2L13, OSBP2, OSBPL10, P2RX6, PABPC5, PALM2AKAP2, PAPPA, PARP3, PAX6, PAX8, PBXIP1, PCBP4, PCDHB10, PCDHB11, PCDHB12,
PCDHB13, PCDHB14, PCDHB15, PCDHB16, PCDHB2, PCDHB5, PCDHB6, PCDHB7, PCDHB8, PCDHB9, PCDHGA1, PCDHGA2, PCDHGA4, PCDHGA6, PCDHGB2, PCDHGB3, PCDHGB6, PCDHGB7, PCOLCE, PDE1C, PDE6B, PDGFA, PDLIM4, PDZD7, PDZRN3,
PHC3, PHETA2, PHLDA3, PHPT1, PID1, PIGZ, PIK3IP1, PITPNC1, PKIA, PLCB4, PLCD4, PLTP, PLXDC1, PM20D1, PMEPA1, PNKD, PODXL2, POLR2F, POU2F2, PPFIBP1, PPP1R14C, PPP2R2B, PPP2R3A, PRDM1, PRICKLE2,
PRKAR1B, PRKCZ, PRNP, PRR16, PRRX1, PRSS3, PSD3, PSG4, PTCHD4, PTPN22, PTPRE, PURA, PUS10, PXYLP1, PYGO1, QDPR, RAB11FIP4, RAB27B, RAB40B, RAB6B, RAMP1, RARB, RBBP9, RDH5, REEP2,
REL, RGS3, RGS4, RIN2, RIPK3, RNF149, RNF43, RNF7, ROGDI, RORC, RRM2B, RSU1, S100Z, SALL2, SATB1, SCAMP5, SCG2, SCG5, SCN2A, SCNN1B, SCPEP1, SDC2, SEC14L2, SELENOM, SELENOP,
SEMA5A, SETBP1, SEZ6L2, SFXN3, SH3BP5, SH3D19, SH3RF2, SHC3, SHROOM2, SHROOM4, SIGIRR, SIM2, SIMC1, SIPA1L2, SIRPB1, SIRPD, SKIL, SLAMF7, SLC16A4, SLC22A4, SLC25A24, SLC25A43, SLC4A3, SLC5A3, SLC7A8,
SLC9A7, SMIM10L1, SMIM3, SMYD3, SNED1, SNN, SNRPB2, SNRPN, SNX10, SOX4, SPACA9, SPHK1, SPOCD1, SPOCK1, SREK1IP1, SRPX, SRR, SSBP4, SSC5D, SSPN, ST3GAL5, ST6GALNAC2, ST8SIA5, STK38L, STMN3,
STPG1, STPG3, STRA6, STX6, STXBP5, SUMF1, SUSD5, SVIL, SYNM, TAF7, TANGO2, TCEA2, TCEAL7, TCF7L2, TCTA, TCTN1, TEAD2, TESPA1, TFCP2, TFEB, TGM2, TGM3, THBS2, THSD7A, TIGAR,
TLE2, TM4SF18, TMEM183A, TMEM230, TMEM35A, TMEM8B, TMEM98, TMOD2, TMX4, TNIK, TP63, TPBG, TPM1, TRAPPC6A, TRIM22, TRIM3, TRIOBP, TRPS1, TSHZ1, TSPAN10, TSPAN11, TUB, TUSC3, UBE2F, UBXN10,
UNC5C, UPF2, USP54, USP6NL, VAX1, VRK2, WASHC2C, YPEL5, ZBTB46, ZDBF2, ZDHHC1, ZFP82, ZMAT3, ZMYND11, ZNF133, ZNF160, ZNF175, ZNF608, ZNF610, ZNF677, ZNF761, ZNF81, ZNF860
